Lipoic acid_NCI-H2122
Homo sapiens, Harmonizome dataset Tahoe Therapeutics Tahoe 100M Perturbation Atlas

Lipoic acid perturbation in NCI-H2122 cell line (Tahoe Therapeutics)

Set type: drug perturbation
Association: gene-drug perturbation associations by differential expression of gene following drug perturbation
Measurement: gene expression by RNA-seq

Increased expression (100):
PDE4D, KYNU, DOCK4, BACE2, TJP1, ANXA2, PRKCA, GPC6, BTBD9, AKAP13, IGF1R, PLOD2, ARIH1, EZR, MYO5B, HERC4, SETX, PARD3, VMP1, MAST4, TCF12, RSAD2, INTS6, RAD51B, TXNRD1,
ADAM10, ATP11A, HOMER1, ARHGAP21, BRIP1, ERRFI1, ZKSCAN1, LMO7, TEAD1, HNRNPA2B1, GOLGB1, DDX60, BMAL2, GATAD2B, MUC16, HUWE1, SERPINE2, MYO1E, RALGAPB, CHST15, BTAF1, ENO1, NCOA3, PARP4, RNF145,
EP300, STX18, SON, TMTC2, STC1, ELOF1, ANXA11, MCTP1, BMPR1A, SLC12A6, MPRIP, OSMR, ATP2C2, PSME4, PLCB1, MCU, ZMYM2, TBC1D15, DOCK7, FER, HIVEP2, PTPRK, GPRC5A, MAP7, NRG1,
SLK, NAMPT, ARL5B, ARL8B, ANKHD1, TMCC3, SRP54, PRRC2C, KDM4C, PTPRM, MACC1, PATJ, BDP1, CDC73, MSN, ETV6, PHLDA1, GSK3B, AHR, DCAF7, PDLIM5, UBA2, COPA, ZBTB20, RALGAPA2

Decreased expression (100):
FN1, FTL, HSP90AA1, CEACAM5, RPL35A, GRB10, ATOSA, MMAB, HSPA5, TMSB10, IFIT2, MXD1, WSB1, FAM13A, FTH1, ASAP1, PTMA, RPL26, CEMIP, SQSTM1, IGFBP3, SRPK2, PKM, TAX1BP1, CTNNA1,
CD2AP, LGALS3, NPTN, ZMYND8, ZFAND3, XPO1, RIOK3, RPLP1, PDE8A, UBE2H, RPL38, RPL23, PTK2, LASP1, SOX4, MTUS1, P4HA1, ZNF638, FLNB, HECTD1, SERPINE1, TAOK3, TPT1, HMGA2, PICALM,
RAB6A, PPP1R15A, TMEM165, PMAIP1, AKAP12, RSF1, GFPT1, CEACAM6, KANSL1, ATF6, TXNIP, FMNL2, TLK1, ADM, SMURF1, RAB1A, ATP13A3, RPS8, HDLBP, TAF1D, RPL37A, RPS19, RAI14, MMP1, F3,
RPL18, HSP90B1, S100A11, MBOAT2, RPL5, ANTXR2, RPS29, NAP1L4, UBR4, RBM25, RPS27A, ROBO2, AP3B1, B2M, LOC112694756, HSP90AB1, CYP1B1, NUFIP2, TMOD3, CDK17, EXT1, IER3, S100A6, RPS12, RPS6
